K562 KW-2449 100NM 24H
Homo sapiens, Enrichr library Sciplex Drug Perturbation Signatures 2025

Set type: genes differentially expressed after treatment with a drug or compound
Resource: https://jaspar.elixir.no/

Up-regulated or higher (499):
AARS1, ABCA3, ABCB10, ABCC4, ABHD18, ABL1, ABO, ACADM, ACBD3, ACD, ACSM3, ACTN1, ADAMTS14, ADGRV1, AFF1, AGAP1, AGO1, AGPAT3, AHCYL2, AHI1, AIG1, ALKBH7, ALPK1, AMMECR1, ANAPC10,
ANAPC16, ANK1, ANK3, ANKFY1, ANKRD12, ANO10, ANP32A, ANXA7, AP1S2, AP2A2, AP3B1, AP3M1, APPBP2, ARFIP1, ARHGAP11B, ARHGAP24, ARHGEF2, ARID2, ARMH3, ASXL2, ATG5, ATP11B, ATP11C, ATP6V1H, ATRX,
AVL9, BBX, BCAT1, BCL2L13, BCL7A, BICD1, BICRAL, BPTF, BRI3BP, BRWD3, BTF3L4, BTNL9, C1GALT1, C2CD5, CA8, CALN1, CAMK2G, CAMKMT, CCDC82, CCND3, CCNI, CD163L1, CD52, CD81, CDC73,
CDK5RAP2, CEP152, CEP170, CEP57, CHCHD3, CHD4, CIZ1, CLCC1, CLIC4, CLNS1A, CMC4, CMIP, CNOT6L, COX5A, CRADD, CREB1, CRPPA, CRTC3, CSNK1A1, CTBP2, CTCFL, CTSD, CUL3, CUL5, CUX1,
CYBRD1, DCAF10, DCAF6, DCTN2, DDX39B, DEK, DENND1B, DENND4C, DENND5B, DENND6A, DHRS7B, DIP2A, DIP2B, DIS3L2, DMD, DMXL1, DNAH14, DNAJB14, DNAJB6, DNAJC11, DOCK11, DOK7, E2F2, E2F3, EHBP1,
EHMT1, EIF2AK4, EIF2B3, EIF3J, EIF4G3, ELAVL1, ELOVL6, ELP4, ENOX2, EPB41, EPC1, EPHB6, EPS15, ERBIN, EVI5, FAF1, FAM222B, FANCI, FASN, FBXL17, FBXL18, FBXL5, FBXO11, FBXO9, FER,
FERMT3, FGD6, FOXRED2, FURIN, FYB1, GALNT2, GALNT5, GCLM, GCNT2, GEMIN5, GFOD2, GLCCI1, GNAQ, GNS, GOLGA2, GOLPH3, GPHN, GPR107, GPR158, GRIN2D, H2AZ2, H3-3B, HBG1, HBS1L, HECTD4,
HIC2, HIP1, HIRA, HLTF, HMBS, HNRNPD, HS2ST1, HSPG2, ICAM4, IDE, IGF2BP3, IGF2R, IGSF1, IL1R1, ILF3, INPP5B, INTS10, INTS14, IRF2BP2, ITSN2, KAT6B, KDM3B, KDM6A, KIAA0232, KIAA0319L,
KIF13A, KIF22, KLF3, KLHL20, KLHL27, KLHL32, KLHL8, KMT2A, LATS1, LCOR, LDHD, LETMD1, LIMK2, LMO2, LNPK, LONP1, LOXL2, LRBA, LRCH3, LRP12, LRRC20, LRRFIP1, LRRFIP2, LTBP1, LTBP4,
LYRM4, MACC1, MACROH2A1, MAGI3, MAML2, MAP3K2, MAP3K5, MARCHF6, MAVS, MBD5, MBNL2, MBOAT2, MBOAT7, MBTD1, MCAM, MDK, METTL8, MIGA2, MINDY3, MLLT10, MMGT1, MOB1B, MON2, MROH1, MRTO4,
MSI2, MSN, MTCH2, MTX2, MUSK, MYH10, MYO6, N4BP2, N4BP2L2, NACA, NASP, NAV1, NBEAL1, NCAPD3, NCLN, NDUFAF6, NDUFS4, NES, NF1, NFAT5, NFATC2IP, NFE2L2, NFIA, NOSIP, NOSTRIN,
NQO2, NR2C1, NR6A1, NRDC, NSUN2, NUMB, NUP62, OSBPL8, P2RX1, P4HA1, PACS1, PACSIN2, PCDHB16, PCGF6, PCNT, PDCD11, PDE3B, PDS5A, PFKP, PHACTR2, PHACTR4, PHIP, PIK3C2A, PIK3CA, PKD1,
PKP4, PLEKHA2, PLEKHA5, PLXNA1, PMS2, PNKD, PPCDC, PPIG, PPP1R12A, PPP2R5A, PPP2R5D, PPP2R5E, PRDX5, PRIM2, PROC, PRRC2B, PTEN, PTK2, PTP4A2, PTPN1, QARS1, RAB10, RAB23, RAB5A, RABGAP1,
RABGAP1L, RACK1, RAD18, RAD23B, RAD51C, RALA, RALY, RANBP3, RBFOX2, RBL1, RBM15, RBM39, RBM6, RC3H2, RCOR1, RCSD1, REEP3, RERE, REV3L, RHAG, RHOBTB3, RHOT1, RICTOR, RIOK1, RNASE3,
RNF103-CHMP3, RNF138, RNF24, RPL5, RPS19, RSRP1, RTF1, S100PBP, SATB2, SCD, SCMH1, SENP5, SENP6, SEPTIN6, SERTAD2, SETD2, SETX, SF3B1, SHROOM1, SIK3, SLC16A1, SLC25A37, SLC31A1, SLC33A1, SLC39A11,
SLC44A5, SMARCB1, SMARCC1, SMARCC2, SMC6, SMURF1, SNAPC3, SNX14, SNX3, SON, SORCS1, SOX6, SP3, SPAST, SPOP, SPTBN2, SRPK1, SRRM1, SRSF4, SSB, SSR2, SSR3, ST3GAL2, ST6GAL1, ST8SIA6,
STEAP1B, STIM1, STK38, SUMF1, SUPT3H, SYNGAP1, SZRD1, TACC3, TAF15, TAFA2, TAMM41, TAX1BP1, TBC1D5, TCEA1, TCERG1, TCF7L2, TCOF1, TENT4A, TET1, TFDP2, TFR2, THOC1, TLN1, TMED4, TMEM50A,
TMEM87A, TMPO, TMT1A, TNRC18, TNRC6B, TOMM20, TOP1, TOP6BL, TOR1AIP2, TOX4, TPM3, TRAPPC8, TRIM27, TRRAP, TSEN2, TSPAN14, TTC21B, TTC28, TTC3, TUBE1, TULP4, TUSC3, UBAP2L, UBE2E1, UBE2E3,
UBE2V2, UBE4B, UBN1, UBR2, UBR3, UHMK1, UPF2, UQCC1, USP20, USP48, USP49, USP6NL, UTP4, VCPIP1, VEGFA, VHL, VKORC1L1, VPS13A, VPS13B, VWA8, VWDE, WAC, WASF2, WDR43, WDR45,
WDR62, WDR70, WDR89, WWOX, XRN1, XRN2, YES1, YIPF4, YJU2B, YLPM1, YPEL1, YTHDF3, ZCCHC7, ZMYM4, ZMYND8, ZNF280D, ZNF431, ZNF445, ZNF609, ZNF654, ZNF846, ZRANB2, ZRANB3, ZZZ3

Down-regulated or lower (499):
COG5 MCM4 LAMP2 ZFYVE16 RUSC2 MCU HCFC1 SCN9A RAB8B EFCAB14 HSPB1 CALR ENO1 ANKRD26 BCL2L1 PRMT3 MARK3 PPIL2 CARD11 ROCK2 DENND1A RAB28 DYNC1H1 AHNAK ITGB1
GALNTL6 NPLOC4 CLTC ESRRB USP25 GYPE SQSTM1 ZNF124 ZNF207 RAD21 CDK19 BMPR1A MED15 ADGRB3 SMYD3 LARP1 FANCA EZH2 TPM4 SNX9 TBC1D14 MAPK8 DNAJC2 LUC7L3 HSPA5
ZNRF1 SUPV3L1 ELF2 PTPRJ RTN4 POM121C INTS1 KIF1B SCARB1 CSE1L PABPC1 CLASRP RETREG3 CALU CD58 NDUFS1 ICE2 TANC2 AGPS NCOA2 CR1L ZNF106 MCPH1 RPL7L1 LRPAP1
CCSER2 TRIM24 CDR2 IGF1R RESF1 TMC6 RBM10 C2CD3 ACACA KDM5A SDHA ZBTB35 ARHGAP6 CAPN2 R3HDM1 SLC25A1 WDR44 RPS10 BLTP1 IQGAP1 PICALM BTBD9 TMEM209 RALGAPB PTPRC
MOB3B EIF4G2 RPS17 PPARGC1B GSTCD TASOR2 ANTXR2 PUM2 INTS6L CANX MTOR HSPA9 FDPS EEF2 KIF2A UBE3A MYO18B CDC27 DDX18 LARP4B COPA CDC42BPB ABL2 PPP1R9B DUSP16
SACK1A NCAM2 MGA TOP2B KDM4B DNAJC1 TRPC1 BACH2 PTPN7 KDM2B POLA1 LTN1 WDR20 GALNT11 DCHS2 KIDINS220 FNDC3A RAB33B DSG2 NSRP1 EEF1D KPNA1 GTSF1 SSRP1 SF3B3
BRAF SAPCD2 PAFAH1B2 NEDD4L SNX29 CAPZA1 LDAH PARK7 CNOT1 EXOC6 SMAD2 RSRC2 ACSL3 HACD3 PIP4K2A MTHFD1L MTIF2 GAPVD1 CCDC91 SSH2 ATAD2 TGOLN2 H4C8 HERC1 SNX10
JARID2 TIMP1 RPL28 RUNX1 VTI1A CD46 SOS1 GALNT1 PARD3B ANGPT1 SPTLC2 GRB2 EXOC2 RPL30 STRN3 TXNRD1 BFAR RPS2 WDFY2 ZSCAN5A RBM20 TBC1D22A FANCC DCAF12 STK26
CEP290 MAPK1 KRT8 ZNF274 SPPL2A KIF18B RANBP9 TNRC6A UBR1 PA2G4 DNAJC5 AK1 EIF5AL1 SCAI RNF169 CELF1 NUDT21 PRKDC NMU BRCA1 LUC7L UBE2K CEP350 BUD23 NMT1
RAB11FIP1 P4HB ANKIB1 ARIH1 HSP90AB1 DNAJC8 WDPCP MAPK1IP1L TSLIG1 XPO1 CADM2 ZGRF1 RPS11 ZNF367 KLHDC10 GPC5 GGA2 PDIA3 GTF2H1 TAOK3 BMPR2 VIM ACTN4 MYT1 TUBB
DCBLD2 PRKCA NPAT GLO1 PRRC2C RAN NPEPPS VDAC1 PSME4 TLK2 ETF1 GIGYF2 TRAPPC12 SCFD1 FBXL13 TMEM181 LIMS1 TAF1 OCIAD1 DMXL2 PHF3 SLC1A5 KDM3A TENM1 NFX1
SLC6A4 GAK SSBP3 ESD PLIN4 SLC19A1 RHOH CELF2 ZFPM2 CNNM2 RPS6 RNGTT RPL19 NUP88 STAT5B NLK DCUN1D2 RPLP0 CENPP RAB3GAP2 LRRC8B GALNT15 WDR26 SREBF2 MFN2
RHOA GNAS SLC37A3 SEMA3C CASS4 TRAF3 CDC42SE2 KPNA3 VDAC2 EGLN3 RRAS2 ADCY7 PRMT9 KPNA4 BRIP1 PPP4R1 IMMP2L ZKSCAN1 FOXN2 MICAL2 ZNF562 EIF3A USP15 CCNT1 PRAME
MEIS2 TGFBR3 SELENOF DNAJC6 TCF12 BCAS3 MMAB GMPR TRAK1 ARL8B DGCR8 GALK2 TRIM4 SEC24B KIF2C CPED1 TNPO1 NSD2 LYN RPAP1 IKBIP PIEZO1 TARS2 PUM1 CPSF6
HBE1 SF3B2 ACLY PTPN12 TMEM131L LLGL2 RAB1A CCT5 PCM1 GOLGA4 SLC25A15 FANCD2 MTPN ARHGEF3 THRB MTMR3 ZFAND3 KAZN R3HDM2 TRIM37 CLCN6 WDR33 FAM120A POLG2 AAK1
BLTP2 NAP1L1 FAM20B SUSD1 INPP4A INSIG1 SEC61A1 AGPAT4 XPO5 IQCB1 PHC2 FGF13 SIPA1L1 ZNF800 SYNGR2 CYBA VTA1 YEATS2 STAT5A PARD6B PIK3CB TNIK ZNF148 DNMT1 NCOR1
MPV17 RCL1 LCMT1 MARCHF3 PPP3CA SLC25A13 HP1BP3 MEF2C TPCN1 AQR CLIP1 PTPRA HSP90B1 VPS51 TEAD1 RPLP1 ARID1B ABHD12 SBF2 IPO7 ST3GAL3 FRYL SLC38A1 GSK3B ANKRD27
YME1L1 GAB2 CDK6 SAMD4A MRPS18B ETFA ARG2 CDK8 SCAMP2 HUWE1 SLC10A7 FHIT MAPK8IP3 LSG1 ANAPC7 SSR4 PARVB RPRD1A NUP133 DDX17 PRPF8 PLIN3 G3BP1 BCOR STAT3
TRAPPC10 EXT1 CPSF2 KLHL22 RPL18 GNGT1 HSP90AA1 NRF1 RBBP5 GATA3 TNPO3 RSL24D1 KHSRP RBBP7 NAT10 EMP2 STMN1 UBE3C ALG13 RAB27A ILF2 PCSK6 UVRAG NIPBL RPS8
DDX6 ZDHHC14 TUBA1B EPRS1 IDH1 DNMBP PSMA3 LBR ANO6 GART FLNA KRIT1 KRT18 DCTN4 SLC2A3 VEPH1 SLC35F5 PDIA5 ADIPOR2 GABRE DHCR24 STAU1 ATG7 NUP160
